CPC013 MCF7 24H-hy-50877-10.0
Homo sapiens, Enrichr library LINCS L1000 Chem Pert

Set type: genes differentially expressed after treatment with a drug or compound
Resource: https://clue.io/

Up-regulated or higher (63):
NPHP4 USP14 AK2 VCAM1 MIA2 RBMS1 MBNL1 CFH DR1 AAGAB FGA CACNG4 HSF4 STK10 WSB1 CLEC16A BNC2 CA14 ADAP2 TMT1A PROS1 SMC1A ARID5B CCNH ABI2
CLN5 IL16 ADA ADH5 DSG2 CAPRIN1 SORBS3 LOX BMP15 OTOF L1CAM CACNG5 GHR PTK2B IDUA C1QA BHLHE40 BATF APMAP EPS8L1 PTPRC DUSP22 VIPAS39 APEH CLU
CHRDL1 SLC26A1 CEP68 AASS ENSA DNTTIP2 AVP AAK1 LAMB4 FERMT2 C1QB TRIM13 PTGES

Down-regulated or lower (36):
ABCA2, ADAM22, ADRB2, ANO10, ANXA11, ARL1, ARL6IP1, ATN1, ATP2A3, BCKDHB, BCLAF1, CASP2, CCT3, CFLAR, CISD1, CLSTN1, CLUL1, CNOT4, CSTF1, CYP4A11, DCAF17, DLEC1, EIF5A2, GABRQ, HLA-DRA,
IL6ST, ITGB3BP, KCNJ16, KHDC4, LHX1, MTCL1, PAFAH1B3, PIN1, TPD52L2, TXNL4B, WEE1
